Organism: Mus musculus
Source: Enrichr library RummaGEO DrugPerturbations 2025
Set type: genes differentially expressed after treatment with a drug or compound
Resource: https://rummageo.com/

Up-regulated or higher (11):
- Krcc1 (lysine-rich coiled-coil 1)
- Pxn (paxillin)
- Mospd1 (motile sperm domain containing 1)
- Nudt14 (nudix hydrolase 14)
- Mc1r (melanocortin 1 receptor)
- Cttn (cortactin)
- Rps27l (ribosomal protein S27-like)
- Ankra2 (ankyrin repeat family A member 2)
- Trmt112 (tRNA methyltransferase 11-2)
- Zc3h15 (zinc finger CCCH-type containing 15)
- Gtf2a2 (general transcription factor II A, 2)

Down-regulated or lower (1259):
Aarsd1, Ptgis, Larp1, Tafa2, Ascc1, Ipo9, Galns, Hrob, Hagh, Parp16, Reep2, Tgm1, Tmem120b, Dnajc15, Gtpbp8, Sla2, Ccn6, Hycc1, Tmem186, Mrpl17, Esd, Opcml, Poln, Gmps, Fkbpl,
Cox20, Unc119b, Crybg1, Tars2, Bola1, Plpbp, Rnaseh2b, Tmem192, Fbxo31, Cdk5rap3, Acaca, Trim27, Pex16, Vps11, Rpl10a, Crkl, Wdr91, Mdh2, Fibp, Ptpn6, Rin2, Tril, Rnasek, Tmem229b, Pfkfb1,
Zfp319, Il17rb, Tmem19, Rpl19, Trir, Cacnb3, Gja4, Ddt, Nudcd2, Grk1, Trappc5, Mrpl15, Msmp, Alpl, Rftn1, Urod, Btbd1, Rexo4, Vipas39, Cdk2, Ctnna3, Mrpl11, Pigh, Dpysl5, Fam3b,
Rab29, Pi4ka, Elmo1, Jpt1, Uqcrfs1, Lsm12, Tmem176b, Sumf2, Trip10, Lage3, Socs2, Mrps30, Slx9, A4galt, Slc38a9, Tefm, Lbp, Bcl2l12, Rasal1, Nqo2, Trappc4, Aurkb, Tfip11, H2ax, Frmd6,
Sulf2, Ndufaf5, Smyd5, Ttc7b, Cacna1h, Vps52, Cpn1, Pex11b, Fdps, Dcaf15, Atp10a, Ubtf, Fam162b, Atp9a, Fam151a, Coq10a, Dpep3, Surf2, Plpp3, Mapk9, Acad9, Htatip2, Saxo1, CMTM2, Pfn4,
Dhdds, Cactin, Ablim1, Tob1, Myg1, Cep131, Pcp4, Fmnl2, Abcb9, Lhfpl2, Zfp414, Entrep3, Pir, Smarcal1, Ccdc83, Slc38a12, Plekhb1, Dpy19l2, Mrpl35, Usp39, Dhtkd1, Pqbp1, Pwp2, Tmem147, Tbc1d7,
Ehd1, Prkcsh, Phaf1, Sra1, Endog, Bcdin3d, Ddx25, Ccdc141, Spire2, Abcc1, Ccdc175, Ctdnep1, Sec24b, Lrrc41, Trmt2a, Armc9, Tnip1, Mbp, Cpxm2, Figla, Parp11, Pts, Olfml3, Cfap90, Trpm4,
Dync1h1, Cdadc1, Slc30a6, Zfp24, Mrps27, Wfs1, Thap4, Pigs, Tcea2, Syt5, Traf1, Cenpl, Ercc3, Card19, Chchd5, Rpsa, Gab2, Ttc17, Ndufv1, Fstl5, Dimt1, Card6, Chaf1b, Shh, Rtl6,
Kntc1, Morn5, Derl1, Yif1a, Polr1h, Dop1a, Aagab, Pspc1, Ttpal, Uck2, Ctsb, Srrt, Ift46, Syne3, Alkbh6, Rbm42, Adam32, Tes, Cby3, Ctif, Pip5k1c, Capn12, Inpp5b, Taf1b, Saxo5,
Ankrd27, Dram2, Drc3, Tekt2, Syt2, Uts2b, Vps33b, C8g, Akr7a5, Cyren, Alad, Flot2, Usp5, Ercc8, Rubcnl, Catsper3, Prm2, Ccl27a, Palm3, Il1rap, Rps6, Fetub, Slc10a4, Klhdc10, RNASET2,
Alkbh3, Ttyh1, Cntnap3, Cyb5rl, Nudt16l1, Mterf4, Dnpep, Nudt21, Rpl24, Rpp30, Coa7, Snx8, Amz1, Wdr18, Mms19, Pemt, Pus1, Polr3c, Mov10l1, Rpl23a, Qrich2, Txndc12, Tmem181a, Krtcap3, Ppef1,
Zmym3, Pik3c2g, Akap8, Atg101, Heatr1, Ccdc28b, Chd1l, Lamc1, Scyl1, Chrnd, Spata19, Chp2, Serinc3, Polrmt, Cdk5, Trpt1, Ica1l, Tpk1, Mon1a, Nob1, Gpatch4, Atp6ap2, Dock3, Pafah1b2, Nxf1,
Rhot2, Cbr1, Ints11, Slc4a5, Zscan20, Gstt4, Pram1, Lrrc36, Smpd1, Ccdc107, Nat10, Fgr, Slc67a2, Eif2b2, Ecsit, Rps5, Slc2a5, Nr1d1, Gpank1, Polr1e, Traip, Nme3, Drg1, Ano2, ISOC2,
Sacm1l, Ppp1r12c, Rftn2, Cyb5d2, Cfap206, Xrcc1, Lamtor2, Dctn1, Arhgef18, Insig2, Sugp1, Creb3, Sipa1, Trim71, Mto1, Ankfy1, Cfap46, Ttc5, Abhd2, Fxyd6, Ergic3, Rtcb, Mymx, Atp5po, Chmp2a,
Obscn, Snrnp25, Eme2, Znrd2, Ddx39b, Kcnk18, Wdr73, Fgf8, Sdcbp2, Vps53, Sco2, Arg2, Kank1, Tspan17, Ypel1, Mtln, Hexa, Hp, Tmco4, Tgfbrap1, Bcar1, Oxr1, Lypd6b, Nos3, Dhx35,
Irf8, Lkaaear1, Dph3, Rps25, Dkk1, Ptprj, Spata21, Aptx, Atg7, Rilpl1, Zyg11b, Crym, Xpo5, Fance, Nubp1, Adck2, Bloc1s2, Fat3, Mbd4, Ss18l1, Scnn1b, Anxa5, Htra1, Nono, HLA-DOA,
Sirt7, Pdcd2, Nutf2, F2r, Dnlz, Ric3, Tmem219, Ablim3, Prss12, Atp2b3, Pgpep1, Tatdn3, Nacad, Dnajc24, Dnajc18, Slc25a30, Ubald2, Fcsk, Tbc1d25, Ccdc71, Mgst1, Simc1, Wdr25, Pagr1a, Grm8,
Tmem184b, Pknox1, Eef1d, Kctd5, Napepld, Ube2f, Nadsyn1, Stub1, Map3k8, Mcts1, Saysd1, Robo3, Tgif1, Prr14, Agpat2, Cdk2ap1, Slc39a11, Bace2, Atg9b, Tmed3, Hpd, Timm50, Fbl, Atp6ap1, Peds1,
Armh4, Smim20, Pitrm1, Ccdc42, Sack1d, Itga10, Cpsf3, Aldh1a2, Ercc4, Dnajc11, Wdr55, Zbtb43, Dnah5, Cdc42ep2, Tuba1b, Zfp593, Ing2, Cpne7, Nrsn1, Trim63, Cyria, Sptan1, Ccdc124, Prss36, Mospd3,
Eif3g, Cyb5a, Fancd2, Slc7a9, Proc, Mus81, Dcdc2c, Fdx2, Rer1, ZNF248, Rapgef3, Eefsec, Vmp1, Dglucy, Rtel1, Ifitm10, Flii, Ndufc1, Cxcr3, Klk13, Caml, Sdf4, Idh1, Gys2, Mpv17l2,
Cmbl, Ror1, Cyth4, Tbc1d2b, Ints3, Cds2, MORC2, Ptdss2, Sec14l1, Syngr4, Doc2b, Prkcd, Ccdc24, Padi4, Nxnl2, Ranbp10, Rps23, Rps4x, Bbs7, Lancl2, Cndp2, Sh3gl1, Lrmda, Zar1l, Myo5a,
Gpr107, Pde8b, Kcnk1, Psmc3ip, Mme, Mfsd2a, Agtrap, Agpat5, Gnptab, Tmem126a, Bnip1, Rangap1, Trmt1, Psmb7, Ndufs7, Srrd, Pex5, Lmf1, Pla2g6, Nat9, Nploc4, Itprip, Polr3g, Exoc7, Fam162a,
Slc52a2, Sac3d1, Adgrg4, Rufy1, Prkag2, Chek2, Napa, Dgat2, Hars1, Coasy, Slc30a2, Orai1, Lin7b, Ccdc27, Glul, Mesd, Lifr, Dars1, Dusp13a, Lrrc45, Adprh, Eif3d, Bfsp2, Fam187b, Cyfip2,
Hs3st5, Lrrc1, Fhip1b, Zfp46, Klhl25, Rec114, Mrps6, Plekhg3, Gemin8, Rnf167, Enkd1, Tmem126b, Elf3, Dis3l, Phpt1, Dmkn, Myh9, Nucb1, Gfra4, Nck1, Nt5c3b, Rbck1, Nt5m, Zbtb9, Iqcf1,
Nell2, Fbxl22, Hspbap1, Prpf18, Rnf135, Hdac3, Haus8, Tectb, Extl3, Camsap3, Adamts3, Trit1, Abt1, Oxnad1, Ccl2, Gpr143, Prdx3, Ca9, Tdrd9, Ndufb7, Nsdhl, Aff1, Tpgs1, Eif3l, Bloc1s5,
Cdkl1, Lrrc59, Bcr, Capzb, Mecp2, Slc24a4, Eif3f, Zbtb49, Slc39a7, Tkt, Dcakd, Ykt6, Nrg1, Lancl1, Shroom3, Nkx3-1, Cfap299, Arl2, Mmaa, Sort1, Mapkbp1, Psmf1, Rps9, Trim40, Rrp12,
Arhgef37, Elmo2, Adsl, Chdh, Meaf6, Veph1, Odf1, Hip1r, Igf2bp1, Inpp5k, Fam222a, Dph5, Nt5c3, Tpd52l1, Nup133, Crcp, Dnah12, Slc16a13, Izumo4, Mgmt, Aars1, Edf1, Smim9, Nsl1, Pnpla3,
Babam1, Tprg1, Pdia3, Hsd17b4, Clta, Zp1, Elp3, Atp5mc1, Pmpcb, Mylpf, EIF2S3, Spint1, Rbms2, Rab13, Igbp1, Rgs19, Ugt8a, Oca2, Ube2e2, Thsd1, Nipal2, Prxl2b, ZNF839, Pnldc1, Zbtb6,
Pex11g, Lctl, Tep1, Polr3b, Idh3g, Cby2, Yipf7, Asb8, Rce1, Tnfsf11, Tmem41b, Armc12, Alg8, Sytl3, Pcf11, Ptpn18, Mgrn1, Reep3, Fam161b, Aamdc, Paqr3, Polr2m, Capns1, Tonsl, Zfand2b,
Zswim4, Nup210, Ebi3, Tpo, Tmem167b, Mef2b, Itgae, Dppa4, Kcnj13, Tmem256, Gramd2b, Dtwd2, Calm3, Aco2, Sult4a1, Arl5a, Dand5, Mrps34, Pja1, Rnf40, Map2k2, Papolg, Pard6a, Wnk4, Oxa1l,
Clasrp, Adck5, Fsbp, XNDC1N, Psmb1, Pde1b, Hps6, Umps, Tsr2, Ngef, Map3k10, Rpl7a, Aloxe3, Il17b, Mapk13, Fam131a, Ubxn11, Lrrc51, Mcm3, Dhrs7b, Snx17, Fem1a, Mpped2, Arhgef26, Ifi30,
Tmem217, Creg1, Gpr19, Nipsnap1, Prss37, Vcf2, Spata17, Pla2g4d, Cracd, Swsap1, Cc2d1b, Mtx1, Acot13, Ppp4r1, Gtsf1l, Cfap95, Itgb3bp, Wsb2, Qtrt1, Kash5, Lct, Supt3, Tyw2, Pigq, Jam3,
Flad1, Crybg3, Prmt7, Ppt1, Twf2, Ldlrad4, Med29, Slc10a6, Sf1, Mettl18, Bysl, Fam120b, Sptlc3, Pgd, Itpa, Tmx2, Actn3, Osbp, Phkg1, Dexi, Birc2, Commd4, Slc44a5, Otulin, Mctp1,
Cox19, Praf2, S100a11, Ppp1r14d, Uxt, Pex39, Rab11b, Pde4b, B3glct, Coa6, Psmd6, Cxcl14, Fancl, Lrrc71, Star, Rps20, Idnk, Rpa2, Nt5c2, Ppcdc, Apeh, Rab27b, Josd2, Abhd12, Leng8,
Adat1, Pkhd1, Tspan3, Ganab, Dus3l, Tnni3, Meikin, LTO1, Npat, Mpi, Spring1, Zbtb8b, Lama5, Dpp9, Plppr5, Timm10, Bmp7, Chadl, Bltp2, Mcm5, Polr1c, Nherf1, Klc4, Tti2, Isg20,
Sgms2, Cdr2l, Ten1, Adck1, Rai14, Tmem169, Txndc2, Slc25a39, Zpr1, Shf, Klhl6, Srprb, Zglp1, Ptges3l, Cnpy2, Nherf2, Dnmt3b, Myo3a, Lypd6, Clpb, Tceal9, Lrwd1, Ldhc, 6430548M08Rik, Acsm4,
Chmp1a, ZNF438, Clec12a, Mospd2, Kbtbd3, Samd10, Gdi1, Rhof, Atp5mc3, Aimp2, Hira, Mdc1, H2ac25, Vtn, Ppp1r11, Snx15, Snap47, Tln1, Madd, Tom1l2, Macrod1, Lamb3, Aldoa, Rag2, Slc35f2,
Rpl28, Fam25a, Ndufaf6, Hnrnpul1, Ckb, Ndufb10, Ntn4, RNF113A, Zc2hc1a, Tmx1, Masp1, Pi4k2a, Fyttd1, Uqcc6, Osr2, Prr18, Piezo1, Mrpl39, Rangrf, Tcp1, Kptn, Wwp2, Mtnap1, Cacna1i, Ccl25,
Necab1, Ogfod2, Itfg1, Crip2, Rfesd, Rasgrf1, Gpr20, Tektl1, Lmbrd2, Cimip1, Rab3a, Cpt2, Rrp1, Enox2, Myo9b, Akirin1, Timm17b, Pusl1, Tet1, Marchf11, Derl3, Myh7b, Plpp7, Lrpap1, Mrpl41,
Tedc2, Pcyox1l, Vps45, Rex1bd, Dydc2, Mrpl36, Il1r2, Pdzd8, Snrpb, Lrrc14, Csf1r, Slc39a3, Nufip1, Bacc1, Gpr149, Btbd17, Mul1, Nol12, Snrpa, Prr5, Cep135, Arpc5, Galk2, Mrpl49, Mvp,
Dmbt1, Bnip2, Cops7a, Lyrm1, Tmem39b, Styxl1, Tlcd1, Dmac2l, St7l, Mlycd, Mavs, Apobec2, Polr3h, Ankzf1, Tacr1, Lrp5, Pah, Pik3ip1, Mecr, Vwa3a, Sdad1, Panx1, Mrpl52, Xab2, Sh2d4b,
Katnb1, Gpn3, Rmnd5b, Tnip3, Szrd1, Akr1e1, Pin4, Eif3m, Lyrm9, Ocm, Ndufs2, Trem2, Pccb, Gdpd3, Drg2, Prkdc, Cstb, Anxa2, Use1, Noc2l, Def6, Insyn2a, Angpt2, Mrps35, Spata4,
Rnaseh2a, Adcy1, Cpsf4, Rps3, Ttf2, Rilp, Csnk1d, Adipor2, Padi6, Epha3, Paqr5, Opn3, Grtp1, Ap1m1, Pdlim7, Dus1l, Nfkbie, Entpd5, Pdzk1, Tbc1d23, Trnp1, Smim22, Cd5, Plxnb2, Tomm40,
Mrps11, Aldh7a1, Cep63, Cckar, Galt, Timm29, Rspry1, Naa10, Phc1, Hrk, Ppif, Galnt17, Dcc, Abcc6, Psmc4, Prss48, Plbd2, Hid1, Sidt2, Smim12, Etfrf1, Phkg2, Zfp710, Ccdc13, Zfp276, Pik3c3,
Anxa6, Tmem129, Tmem120a, Stk10, Ccdc93, Ilk, Eri3, C1qb, Clpp, Tmem255b, Slc23a3, Ephb6, Synpo, Hint2, Cacna2d1, Txndc9, Park7, Cyba, Adig, Ggnbp2, Ufd1, Nudt9, Ralgds, Yars2, Idh3b,
Hmox2, Drap1, Acaa2, Cd72, Ankrd42, Lysmd3, Plekhh3, Phka2, Efhc2, Lmx1a, Tshb, Zmat5, Prkaa2, Dnttip1, Pdha1, Cdkn3, Acy3, Qrich1, Entrep1, Slc35c1, Osbpl10, Cage1, Erich6b, Ccnf, Sgk1,
Chic2, Dock4, Trp73, Dph7, Pcsk6, Gpx4, Mindy4, Cyth2, Plcg1, Abtb3, Tmigd1, Cct4, Sap30bp, Commd8, Erfe, Clpx, Plekhg5, Trip13, Nosip, DEFB128, Dnah17, Tecr, Eef1akmt1, Best2, Prkag1,
Grhpr, Mmab, Slc28a1, Shank2, Gpatch2l, Senp2, Tmem97, Hgs, Leprotl1, Eci1, Cd1d1, Ttll10, Pitpna, Pierce2, Dhx40, Focad, Tro, Hikeshi, Gypc, Snrpd2, Mvb12a, Slc35f6, Trpm7, Ecm1, Nub1,
Mrpl37, Naxd, Atxn7l1, Inafm1, Ndrg4, Msto1, Dnah2, Mrps10, MMP23B, Bad, Tyw3, Bmpr1a, Arhgef16, Rhbdf1, Slc4a3, Slc25a32, Ruvbl2, Acot11, Il2ra, Abcb6, Ccdc163, Nbn, Tmem9, Ubac1, Map4k1,
Hilpda, Nsfl1c, Krtcap2, Fzr1, Kat8, D5Ertd579e, Sox15, Spryd7, Rsph1, Zfp217, Zfpl1, Cyp27a1, Cdipt, Bhlhe40, Sharpin, Atg2a, Tbc1d10b, Kif9, Dpy19l3, Zw10, Lpar1, Cela2a, Csmd1, Pnpo, Chid1,
Cox4i2, Ddx11, Wdr59, Oprd1, Fabp6, Glrx3, Man2b1, Marveld2

Gene list: GSE183271 1 V 0 NICOTINAMIDE MOUSE
Study: GSE183271
